# GSE167922 0 V 1 FENTANYL HUMAN

Organism: Homo sapiens
Source: Enrichr library RummaGEO DrugPerturbations 2025
Set type: genes differentially expressed after treatment with a drug or compound
Resource: https://rummageo.com/

Down-regulated or lower (111):
PNPT1, VTA1, ARMCX3, ADH5, ZNF280A, MTERF3, PSG5, AHCYL2, NECAP1, CCNE2, MORC3, PPP1R8, ATP5F1A, ACTR3B, ILF2, GNPDA2, DDX18, TRUB1, RNFT1, HOXD1, ENOPH1, NME1-NME2, CALCOCO2, RMDN3, MTFR2,
LIPC, PMS1, ANAPC13, CEP57, DIMT1, PPHLN1, ATP6V1G2, MON2, HAT1, CDK1, SIRT1, GLO1, LRIF1, STX18, BIVM-ERCC5, DEPDC1B, PRDX1, CNBP, CWC22, ITGB3BP, IARS2, C8orf44-SGK3, SNAP23, POMZP3, RHOT1,
ATG4C, DIPK1A, SBDS, SMCO3, PLRG1, FAM185A, RNF146, TIFA, AIG1, CDK5R1, RBBP8, NUP35, RASA2, EIF2S1, NUDT5, ZNF250, GAL3ST4, INTS12, CCDC25, FBXO5, HSD17B4, NUP54, DDX47, CUL1, RBM4,
NEDD1, NTPCR, ASB9, PTPN6, PRMT3, FAM111B, PBK, LDLRAD4, PRKAG1, FBXO3, SEMA3C, MAPK8, IMPA1, RNF6, OR11A1, CCZ1B, EXOC1, OAS2, IMMT, SEC22A, RASGEF1C, KDM1A, PCMTD2, NUP160, AADAT,
EPB41L4B, UFL1, LDLR, TNRC6A, HMGB1, VEZT, GDPD4, HNRNPK, CPO, NOL11, NOLC1

Study: GSE167922
